# Ivabradine (hydrochloride)_RKO

Organism: Homo sapiens
Source: Harmonizome dataset Tahoe Therapeutics Tahoe 100M Perturbation Atlas
Set type: drug perturbation
Association: gene-drug perturbation associations by differential expression of gene following drug perturbation
Measurement: gene expression by RNA-seq

Ivabradine (hydrochloride) perturbation in RKO cell line (Tahoe Therapeutics)

Increased expression (100):
ACTG1, LAMB3, ENO1, RPL4, NPM1, MCL1, SET, AHNAK, EEF2, RPS12, EIF4B, RPL3, RPS3, PTMA, PGK1, RPL37A, EEF1A1, RPS27A, AKAP12, UBR4, MYH9, GBE1, SAMD4A, MYL6, DNAJC5,
HSPA8, OGA, WDR26, BZW1, TXNRD1, HSPA5, SMURF2, ITPR3, EIF4A1, USP34, STK4, CELF1, PFKP, HSD17B12, RB1CC1, EIF3A, CDC42BPA, DSCAM, EGLN1, PRELID2, HNRNPA1, RPL7, CORO1C, MAST4, RPL26,
TOP2B, CHD7, AFDN, LARGE1, GIGYF2, NIBAN2, CTNND1, ENO2, HNRNPU, RPS2, GPR107, FNBP4, PPP1R12A, NCKAP1, ATP13A3, SLC35F5, KDM5C, BTAF1, GOLM1, SPRED1, XRN1, WDR33, YEATS2, NR6A1, URI1,
APP, SFPQ, TUT7, SPTAN1, ABI1, ASAP1, MYL12A, ACTN1, CEP350, PPFIA1, RALGAPA2, EFR3A, ZNF106, FLNA, KLC1, FAM91A1, NGLY1, DLC1, ANKRD11, EHBP1L1, FMNL2, RPS17, CHD9, AMPD3, SERPINE1

Decreased expression (100):
- MCTP1 (multiple C2 and transmembrane domain containing 1)
- FRMD6 (FERM domain containing 6)
- SEMA3A (semaphorin 3A)
- IARS1 (isoleucyl-tRNA synthetase 1)
- RAB7A (RAB7A, member RAS oncogene family)
- NABP1 (nucleic acid binding protein 1)
- RPS6 (ribosomal protein S6)
- ZNF438 (zinc finger protein 438)
- JMJD1C (jumonji domain containing 1C)
- GAPDH (glyceraldehyde-3-phosphate dehydrogenase)
- HMGA1 (high mobility group AT-hook 1)
- RBPJ (recombination signal binding protein for immunoglobulin kappa J region)
- PABPC1 (poly(A) binding protein cytoplasmic 1)
- NAV3 (neuron navigator 3)
- ABL2 (ABL proto-oncogene 2, non-receptor tyrosine kinase)
- EGR1 (early growth response 1)
- RPL8 (ribosomal protein L8)
- FTL (ferritin light chain)
- PSMD14 (proteasome 26S subunit, non-ATPase 14)
- MT2A (metallothionein 2A)
- OSBPL8 (oxysterol binding protein like 8)
- TSC22D2 (TSC22 domain family member 2)
- RAP1B (RAP1B, member of RAS oncogene family)
- ARID4B (AT-rich interaction domain 4B)
- FNDC3B (fibronectin type III domain containing 3B)
- PFN1 (profilin 1)
- MAP1LC3B (microtubule associated protein 1 light chain 3 beta)
- ZFAND3 (zinc finger AN1-type containing 3)
- PARD3 (par-3 family cell polarity regulator)
- IFI16 (interferon gamma inducible protein 16)
- KMT2E (lysine methyltransferase 2E (inactive))
- INTS6 (integrator complex subunit 6)
- PDIA3 (protein disulfide isomerase family A member 3)
- SLC38A2 (solute carrier family 38 member 2)
- ZFP36L1 (ZFP36 like 1 zinc finger CCCH-type)
- RPL35A (ribosomal protein L35a)
- IMMP2L (inner mitochondrial membrane peptidase subunit 2)
- SP100 (SP100 nuclear body protein)
- TMBIM6 (transmembrane BAX inhibitor motif containing 6)
- HMGA2 (high mobility group AT-hook 2)
- FNIP1 (folliculin interacting protein 1)
- HSP90AA1 (heat shock protein 90 alpha family class A member 1)
- HSPA9 (heat shock protein family A (Hsp70) member 9)
- BNC2 (basonuclin zinc finger protein 2)
- SUPT3H (SPT3 homolog, SAGA and STAGA complex component)
- SETD5 (SET domain containing 5)
- ERBIN (erbb2 interacting protein)
- MMAB (metabolism of cobalamin associated B)
- BLZF1 (basic leucine zipper nuclear factor 1)
- LRCH3 (leucine rich repeats and calponin homology domain containing 3)
- CALD1 (caldesmon 1)
- WAC (WW domain containing adaptor with coiled-coil)
- IFRD1 (interferon related developmental regulator 1)
- UBR5 (ubiquitin protein ligase E3 component n-recognin 5)
- NFAT5 (nuclear factor of activated T cells 5)
- RABGEF1 (RAB guanine nucleotide exchange factor 1)
- RAB3IP (RAB3A interacting protein)
- HNRNPC (heterogeneous nuclear ribonucleoprotein C)
- TMEM87A (transmembrane protein 87A)
- STC1 (stanniocalcin 1)
- POTEF (POTE ankyrin domain family member F)
- CCNL1 (cyclin L1)
- MKLN1 (muskelin 1)
- OLA1 (Obg like ATPase 1)
- TMSB10 (thymosin beta 10)
- BBX (BBX high mobility group box domain containing)
- RTN4 (reticulon 4)
- ADNP (activity dependent neuroprotector homeobox)
- SDCBP (syndecan binding protein)
- TPT1 (tumor protein, translationally-controlled 1)
- RPLP0 (ribosomal protein lateral stalk subunit P0)
- RHEB (Ras homolog, mTORC1 binding)
- CNOT4 (CCR4-NOT transcription complex subunit 4)
- RUNX1 (RUNX family transcription factor 1)
- ALCAM (activated leukocyte cell adhesion molecule)
- VMP1 (vacuole membrane protein 1)
- GTF2B (general transcription factor IIB)
- CHD1 (chromodomain helicase DNA binding protein 1)
- FHIT (fragile histidine triad diadenosine triphosphatase)
- STAU1 (staufen double-stranded RNA binding protein 1)
- NOCT (nocturnin)
- NUCKS1 (nuclear casein kinase and cyclin dependent kinase substrate 1)
- HUWE1 (HECT, UBA and WWE domain containing E3 ubiquitin protein ligase 1)
- SHC1 (SHC adaptor protein 1)
- NAMPT (nicotinamide phosphoribosyltransferase)
- PUM1 (pumilio RNA binding family member 1)
- IL6ST (interleukin 6 cytokine family signal transducer)
- NUFIP2 (nuclear FMR1 interacting protein 2)
- PIAS1 (protein inhibitor of activated STAT 1)
- RICTOR (RPTOR independent companion of MTOR complex 2)
- ADAMTS6 (ADAM metallopeptidase with thrombospondin type 1 motif 6)
- ITGB1 (integrin subunit beta 1)
- POLR2A (RNA polymerase II subunit A)
- ARF4 (ARF GTPase 4)
- SPDYA (speedy/RINGO cell cycle regulator family member A)
- FUS (FUS DNA/RNA binding protein)
- RIGI (RNA sensor RIG-I)
- PHLDA1 (pleckstrin homology like domain family A member 1)
- CERT1 (ceramide transporter 1)
- SMC4 (structural maintenance of chromosomes 4)
